Temuterkib_Hs 766T
Homo sapiens, Harmonizome dataset Tahoe Therapeutics Tahoe 100M Perturbation Atlas

Temuterkib perturbation in Hs 766T cell line (Tahoe Therapeutics)

Set type: drug perturbation
Association: gene-drug perturbation associations by differential expression of gene following drug perturbation
Measurement: gene expression by RNA-seq

Increased expression (100):
- INTS6 (integrator complex subunit 6)
- DST (dystonin)
- PALM2AKAP2 (PALM2 and AKAP2 fusion)
- MYH9 (myosin heavy chain 9)
- MACF1 (microtubule actin crosslinking factor 1)
- HIVEP2 (HIVEP zinc finger 2)
- VCL (vinculin)
- BCAR3 (BCAR3 adaptor protein, NSP family member)
- AOPEP (aminopeptidase O (putative))
- APLP2 (amyloid beta precursor like protein 2)
- MBNL1 (muscleblind like splicing regulator 1)
- ZC3HAV1 (zinc finger CCCH-type containing, antiviral 1)
- BLCAP (BLCAP apoptosis inducing factor)
- PICALM (phosphatidylinositol binding clathrin assembly protein)
- PLEC (plectin)
- MAP4K4 (mitogen-activated protein kinase kinase kinase kinase 4)
- SMAD3 (SMAD family member 3)
- DOCK4 (dedicator of cytokinesis 4)
- TBC1D8 (TBC1 domain family member 8)
- MTAP (methylthioadenosine phosphorylase)
- ITCH (itchy E3 ubiquitin protein ligase)
- HNRNPA2B1 (heterogeneous nuclear ribonucleoprotein A2/B1)
- CEMIP (cell migration inducing hyaluronidase 1)
- MSN (moesin)
- CFLAR (CASP8 and FADD like apoptosis regulator)
- RASAL2 (RAS protein activator like 2)
- SEMA4A (semaphorin 4A)
- PDLIM5 (PDZ and LIM domain 5)
- PRELID2 (PRELI domain containing 2)
- ASPH (aspartate beta-hydroxylase)
- FOXO1 (forkhead box O1)
- NEK7 (NIMA related kinase 7)
- CLIC4 (CLIC family member 4)
- EXT1 (exostosin glycosyltransferase 1)
- SLC35F3 (solute carrier family 35 member F3)
- LUZP1 (leucine zipper protein 1)
- LAMC1 (laminin subunit gamma 1)
- NFAT5 (nuclear factor of activated T cells 5)
- ASXL1 (ASXL transcriptional regulator 1)
- SULF1 (sulfatase 1)
- ZMIZ1 (zinc finger MIZ-type containing 1)
- TTC28 (tetratricopeptide repeat domain 28)
- RIN2 (Ras and Rab interactor 2)
- NAB1 (NGFI-A binding protein 1)
- CORO2A (coronin 2A)
- RERE (arginine-glutamic acid dipeptide repeats)
- RIGI (RNA sensor RIG-I)
- TPM3 (tropomyosin 3)
- ARHGAP21 (Rho GTPase activating protein 21)
- AHRR (aryl hydrocarbon receptor repressor)
- DNAJC18 (DnaJ heat shock protein family (Hsp40) member C18)
- ARHGEF7 (Rho guanine nucleotide exchange factor 7)
- CDR2 (cerebellar degeneration related protein 2)
- AMOTL1 (angiomotin like 1)
- HSD17B2 (hydroxysteroid 17-beta dehydrogenase 2)
- KIAA1671 (KIAA1671)
- SMYD3 (SET and MYND domain containing 3)
- SEPTIN9 (septin 9)
- SOX13 (SRY-box transcription factor 13)
- SERTAD2 (SERTA domain containing 2)
- TPTEP2-CSNK1E (TPTEP2-CSNK1E readthrough)
- RAPGEF6 (Rap guanine nucleotide exchange factor 6)
- SETX (senataxin)
- AGO3 (argonaute RISC catalytic component 3)
- DSCAM (DS cell adhesion molecule)
- SEMA3C (semaphorin 3C)
- FNDC3B (fibronectin type III domain containing 3B)
- DOK5 (docking protein 5)
- PCM1 (pericentriolar material 1)
- SF3B1 (splicing factor 3b subunit 1)
- NRIP1 (nuclear receptor interacting protein 1)
- ARHGAP23 (Rho GTPase activating protein 23)
- ZNF644 (zinc finger protein 644)
- KIAA0040 (KIAA0040)
- KMT2C (lysine methyltransferase 2C)
- FN1 (fibronectin 1)
- SETBP1 (SET binding protein 1)
- UBAP2 (ubiquitin associated protein 2)
- MYOF (myoferlin)
- HSPG2 (heparan sulfate proteoglycan 2)
- IL6ST (interleukin 6 cytokine family signal transducer)
- HMGA2 (high mobility group AT-hook 2)
- MRTFA (myocardin related transcription factor A)
- MTERF1 (mitochondrial transcription termination factor 1)
- MBD5 (methyl-CpG binding domain protein 5)
- ITGA2 (integrin subunit alpha 2)
- ADGRL2 (adhesion G protein-coupled receptor L2)
- CAMSAP2 (calmodulin regulated spectrin associated protein family member 2)
- FAM168A (family with sequence similarity 168 member A)
- BCL2L1 (BCL2 like 1)
- CTNND1 (catenin delta 1)
- JAK2 (Janus kinase 2)
- SULF2 (sulfatase 2)
- CTBP2 (C-terminal binding protein 2)
- PLXNA2 (plexin A2)
- HSPA8 (heat shock protein family A (Hsp70) member 8)
- ARHGAP29 (Rho GTPase activating protein 29)
- PCF11 (PCF11 cleavage and polyadenylation factor subunit)
- HERC4 (HECT and RLD domain containing E3 ubiquitin protein ligase 4)
- CUL4B (cullin 4B)

Decreased expression (100):
TIMP3, GAPDH, CD55, TMSB10, MT2A, TPT1, NDRG1, RPS21, B2M, PTMA, RPS6, IFITM3, RPS8, RPS3, IFITM1, HLA-B, RPLP2, RPLP1, MTSS1, RPS13, RPS19, LDHA, S100A10, RPL11, TMSB4X,
RPL34, RPL12, RPL23, FLNB, ENO1, RPL37, RPL31, FTL, RPL26, RPS12, CAV1, LMNA, RPL8, CLU, RPL19, S100A9, RPL35A, RPS24, KCNMA1, RPL36, POTEF, IFI27, S100A6, S100A11, RPS25,
SH3BGRL3, RPL37A, RPS27, S100A2, KRT17, PPDPF, RPL35, IGF2, H1-0, RPL32, RPS23, LRRFIP1, GNAS, IFI6, RPL9, MT1X, PRRC2C, RPS14, MARCKS, YWHAB, ALCAM, RPL30, RPLP0, RACK1, CSTB,
RPL5, RPS4X, IL1RAPL1, RPL17-C18orf32, RPL36A, ESYT2, CD44, COX4I1, EMP1, RPL27A, PGK1, GOLGA4, MT1E, RPL18, STC1, YBX3, CNRIP1, ZMYND8, PFN1, IFI16, LOC112694756, PODXL, IFI44L, PSMA7, KLF5
